Organism: Homo sapiens
Source: Harmonizome dataset CM4AI KOLF21J CRISPRi Gene Perturbation Atlas
Set type: gene perturbation
Association: gene-gene perturbation associations by differential expression of gene A following perturbation of gene B
Measurement: gene expression by RNA-seq

Increased expression (234):
TAS2R31, PGAM4, PDIA2, HES4, HORMAD1, CLEC19A, GJB1, MUC5B, HBA1, MTTP, OR2J2, NANOS3, SPINK6, PLIN1, P2RY2, WEE2, GJA9, IL4I1, CD5, SLC6A2, MAP3K7CL, PROKR1, ALKBH4, KLRK1, KCNJ1,
LYVE1, DLX4, PRSS36, ATP8B4, WNT8B, MUC21, TREML1, NCCRP1, BFSP2, ACOT12, SP6, AZGP1, CPB2, RGPD8, OLIG3, MUSK, ADH1A, TLX3, TNFSF10, TRIM74, FHL5, TRPV2, PTGER2, ZNF556, PLA2G10,
TMEM276-ZFTRAF1, NSG2, DEPP1, MISP3, SQOR, ARX, RAG1, OPRM1, BNC1, STX11, C1QTNF9B, MAB21L4, MINAR2, GSTT4, OR9H1, SPMAP1, SPMIP11, ADAMTSL4-AS2, LRRC8C-DT, C1orf202, FAM246C, EZHIP, MUCL3, IHO1, ASB5,
DOK2, GZMM, OR11A1, LOC107986837, CATSPER3, GOLGA6L4, ZSWIM2, TLE6, DMP1, GGT6, KLHL33, MYH15, PGC, APOBEC4, CMKLR1, CLEC6A, MS4A5, TUBA4B, ABCB11, GDF7, S100P, PRR4, RASAL3, C1QL3, SLFN14,
PCDHGA11, CSF3R, MR1, TCEA3, OXGR1, EDN3, CLDN34, BTNL8, DPRX, SLC7A9, CAMK2B, KCNK7, LRRC46, SHOX, TMIGD2, FZD1, PRSS55, FIGLA, FCN3, NGB, TFAP2A, NPPA, NPFFR1, NIPAL4, ANKRD55,
GSTA2, GPR62, LYPD5, TSPAN19, POU4F1, KCNA1, IL25, GOLGA8M, OCM, PTPN20, CYS1, RSPH10B, COX7B2, SERPINA5, BCO1, ALX4, PDZRN4, KLK7, FSHR, KRT13, SCIN, EBI3, PRG2, ISLR2, ZNF534,
CYP2C19, PF4V1, CHAT, CD8A, OR5A2, POTEJ, ADIRF, CROCC2, PLGLB2, SCN3A, TSKS, CMPK2, WDR72, KIF18A, PBRM1, DROSHA, SYT3, XYLT2, PEPD, HASPIN, CLSPN, ADPRH, INTS8, FANCD2OS, TUBD1,
CRYL1, CITED4, TRIM71, KLHDC10, SPINT2, CRIP3, PPP1R3C, OTOA, SOX30, TGIF1, FOXJ1, LMNTD2, NOL3, SELENOS, CBX4, RAD1, RAB9B, RBM20, ARNT, PTP4A2, CPEB3, RSPRY1, AMDHD1, PLCXD3, ALDH1A1,
ZNF444, EFCC1, KDM2A, SEPTIN7, HAUS7, TMEM86A, MYH10, CHMP1A, ALDH18A1, COPS8, NCOA7, GPR107, ERAL1, PPP1R13B, ZNF320, MRPL18, LRCH1, ALKAL2, RAPGEF6, ADSS2, PID1, VPS26A, TRAPPC6A, CR1, KPNA6,
CORO2B, HNRNPUL2, RXRA, BAALC, ST7, RND3, CNPY4, MTCL2, CYTH1

Decreased expression (141):
COL20A1, DHRS1, RGS11, CDC20B, TBX6, CFAP45, IL23A, GJD2, ARHGEF25, PAPOLB, PSD2, HSPB6, HHEX, TMEM229B, LRRC38, PDGFRL, CYP3A43, MST1R, ALAS2, RXFP1, EPSTI1, HTR1E, NXPH3, FIMP1, LRRK2,
CPLANE2, CFAP126, LY6G6D, ERVV-2, CATSPERZ, RPL3L, GUCY2F, SEZ6L, SPNS2, RAG2, FAM209A, HEYL, CYP27B1, B3GNT8, MGAM, NOD2, CD200R1, MCHR1, GPR68, UFSP1, BAZ1B, PCGF1, MORN3, ARHGAP29, ISCU,
FZD4, RNFT1, MYBPC1, ZNF675, MRPL43, GGACT, DCAF13, DPF3, TMEM225B, LINGO3, SYTL3, HECW2, EGFL7, VAMP7, PTPN9, ASAH1, SHROOM1, CLDN15, KIDINS220, EIF4ENIF1, RLN1, CHFR, RPS6, FSD1, OCA2,
CHD5, TFEB, ZSCAN21, SLC5A8, AKR1C1, PRH1-TAS2R14, SNX31, ADORA1, DEUP1, PLXDC1, LHX8, JHY, PPEF1, AGER, RPS15A, ST3GAL1, NANS, TAB1, RPAIN, SH3PXD2A, ZNF540, ZNF524, FLRT1, ENTPD2, CHAMP1,
SMIM29, PLAGL2, FBXO43, HSPA1B, DOK4, ZNF136, YTHDF1, PCLO, C7orf25, SNX12, LIN9, RAB5IF, SOCS5, ZFTRAF1, PDCD6IP, EGR1, S1PR3, LRRTM3, TTF1, ANKS1A, RPL8, CHODL, WAC, TDG, THUMPD1,
TRMT11, NCK2, F8, JAK2, CEP192, ARMCX1, NTM, TMEM121B, MOB1B, NCKAP5, CYB5D1, RNF212B, HLA-C, FSTL4, UBE2B, LLGL2

Set: ELF1
E74-like factor 1 (ets domain transcription factor). This gene encodes an E26 transformation-specific related transcription factor. The encoded protein is primarily expressed in lymphoid cells and acts as both an enhancer and a repressor to regulate transcription of various genes. Alternative splicing results in multiple transcript variants. [provided by RefSeq, Feb 2009] (NCBI Entrez Gene Database, 1997)
